Organism: Homo sapiens
Source: Harmonizome dataset LINCS L1000 CMAP CRISPR Knockout Consensus Signatures
Set type: gene perturbation
Association: gene-gene associations by differential expression of gene A following perturbation of gene B
Measurement: gene expression by L1000 assay

Increased expression (250):
RGCC, SCGB2A1, DEFB1, KRT7, SFN, TUBB2A, S100A2, KRT14, TSPAN1, ATP6V1D, KRT5, KLF6, KRT17, TNFAIP3, IFIT1, AKAP12, CXCL8, ASS1, DHDDS, WDR7, ISG20, CHGB, GNAS, ATF3, SCGB2A2,
PODXL, BHLHE41, ABLIM1, TUBB6, MUC16, SLPI, OAS1, BIK, YPEL5, MUC5B, TACSTD2, CST1, TNFSF10, GREM1, PLAUR, MICAL2, TRIM29, HMOX1, KRT23, PLK2, ZNF91, RGS4, PRSS21, SERPINB1, CDKN1A,
ALDH7A1, S100A7, PEG10, LAMC2, BPHL, TNIP1, CLDN8, NVL, CPM, OAS2, LCN2, DNAJB9, UBE2J1, CFB, SLC38A1, ZBED2, RASGRP1, CD52, COG7, OSBPL1A, EDN3, CLDN7, FIS1, ZNF395, DSP,
PABPC4, RIOK3, CSTA, WFDC2, CD79A, ARHGEF3, LXN, EDN1, HLA-DQA1, CIAPIN1, RRAGD, SYT1, SCG5, GPX1, VLDLR, MVP, IFITM3, NEBL, KRT6A, CRIP1, ARPC1B, ZMAT3, BTG2, ADM, CITED2,
IRF6, TGIF1, MT1X, OPTN, KYNU, GOLGA8A, RRP12, S100A10, MEIS1, EMX2, PLAAT3, LBH, DNAJB2, IER5, TM4SF1, IL1RN, KLK6, PFKP, STXBP2, RARRES1, BAMBI, ZKSCAN1, AKAP9, MYOF, PNMA8A,
CRYAB, ZYX, SFRP4, PDE1A, EMP1, CD200, ARHGEF2, CD14, MICB, SPRR3, AHR, MIR22HG, NRIP1, IFI27, MCAM, EGFL6, NPIPB3, PLIN3, SLC2A3, ADIPOQ, TCL1A, RAB11FIP1, MMP7, GBP2, SNAP25,
DDR2, EIF2B2, KRT81, KIAA0040, THBS1, STMN2, SEMA3B, BAG3, CLDN10, MBL2, SSR3, CX3CR1, TMPRSS4, INHBA, TMEM243, LAMA3, XIC, POU2AF1, INAVA, COBL, SCGB1D2, PDZK1IP1, ANXA1, GALNT14, SHTN1,
BID, MBOAT7, P4HA2, OXA1L, LMNA, JMJD1C, CXCL13, BBOF1, CD36, BMERB1, HSPA6, GYPC, GIMAP4, UCP2, S100A14, USP18, SPATS2L, VCAN, NOD2, APOD, RIGI, PPP1R15A, RTCA, RBM48, LAMP3,
DUSP2, EYA2, FOLR1, SFRP1, FZD4, ZNF394, CUTA, GMPS, GOLGA8H, ELMO1, NUAK1, AKIRIN1, CLDN3, ETHE1, TACC2, PIK3IP1, ZNF410, GUSBP3, FCMR, ACTA2, LETMD1, TUBA4A, CCN2, IER3, RRAGC,
TXNL1, PIP, PLK3, HERPUD1, BLNK, GPRC5A, TP53I3, COX7A1, GSTK1, HSPA1A, STC1, GLRX, NEU1, SLC1A3, GABARAPL1, IQCK, SGCE, FBN2, BBC3, DSG2, NARS1, GRB7, CNTN1, TADA2A, ZNF430

Decreased expression (250):
DNAJA3, FGFR3, CENPE, DAPK1, ID1, RPS4Y1, EIF1AY, C1R, ABHD6, ASCL1, LEPR, TNC, HACD3, TIMP3, PDGFC, IGFBP5, ADGRA3, MAD2L1, XPO7, ANXA10, HS2ST1, SLC39A14, CXCL2, RUFY3, HS3ST1,
VCAM1, IGFBP2, ADGRG6, DCUN1D4, CPB1, CAV1, KIF18B, BCHE, LAMC1, SDC2, NUDT9, HSPA4L, ALOX5, MEIS2, HSD17B2, PLCB3, COL6A2, PPA2, ATP10D, ELN, GSTA1, CYP2B6, SCRG1, LSM5, DEFA5,
PLA1A, KDM5D, SRSF1, DLGAP5, LSM6, TSPAN13, PRKCB, HADHA, ADIPOR2, ELOVL6, P4HB, NMU, PPP1R3C, UBA6, COQ2, CDCA4, IGFBP1, APOB, H2AZ1, ANKRD10, RXRA, HPGD, FRZB, TSPAN8, SNX7,
CXCL3, OIP5, ABCC1, COL1A2, FAM13A, PTPRZ1, STAB1, OLFM4, TPD52L1, ARFIP1, PGC, CCNA2, RAPSN, CD320, ATP10B, DEFA6, MGRN1, GEM, NEIL3, NTS, DLX2, CA2, NUP54, NECTIN3, GPX3,
LGALS13, TFPI, ITGAE, LGR5, CPOX, CTSK, PRKD3, TSPAN7, PLS3, COPS4, ZMIZ1, LMO3, REG3A, REG1A, CFI, PRSS12, YTHDC1, MEN1, FZD5, KIF20A, SLC37A4, SELENOW, SLC16A1, CXCL12, NUSAP1,
FSTL1, TBC1D9, DCXR, FABP1, NDNF, B4GALT6, LGALS4, EDNRB, SUB1, CLCN3, CPE, SELENOP, BRCA1, ASPM, HMGN5, FABP6, BMI1, ARNT2, FMO5, NUCKS1, HNRNPD, MPRIP, TMEM158, PCSK6, TFF3,
DENND1B, PCGF3, SLIT2, DCHS1, CCL14, UGT2B15, GATA2, ZDHHC17, NFATC3, LTBP2, ATP1A1, BLTP1, RNASE1, RPS6KA5, UGT2B17, CTSE, PARPBP, DMD, SDC3, MERTK, ALDH2, ADGRL3, DPYSL3, C4BPA, ATP5ME,
RAB28, MED28, WDFY3, NEO1, G3BP2, UBE2E1, CYP3A5, PLSCR4, NPTX2, CLINT1, FCGRT, DCPH1, CYP2C9, MRFAP1L1, CBR4, P3H2, PID1, CARMIL1, LAPTM4B, HAMP, UBE2S, ANOS1, DDX3Y, SRC, NBPF10,
GLS, SCUBE2, DDX42, IARS2, EML4, FADS1, ORM1, PRMT2, PRRX1, ARHGAP11A, THAP9-AS1, EPHA3, CDC42EP4, EEF1A2, ITGAV, MXRA8, ENOPH1, HNRNPA2B1, LRP4, MRPL20, EFEMP1, AOPEP, LGALS1, PAQR3, AEBP1,
FBXO21, AGR2, IL7, PTTG1IP, PON3, CNN3, GANAB, TFF2, CALCA, C1S, UBE2D3, GIPC2, PFKL, ATAD2, ETFDH, MTTP, POLR3G, PGGHG, CCNB1, BEX1, PTPN13, MTCL1, CPS1, PRC1, PSAT1

Set: CXCL1
chemokine (C-X-C motif) ligand 1 (melanoma growth stimulating activity, alpha). This antimicrobial gene encodes a member of the CXC subfamily of chemokines. The encoded protein is a secreted growth factor that signals through the G-protein coupled receptor, CXC receptor 2. This protein plays a role in inflammation and as a chemoattractant for neutrophils. Aberrant expression of this protein is associated with the growth and progression of certain tumors. A naturally occurring processed form of this protein has increased chemotactic activity. Alternate splicing results in coding and non-coding variants of this gene. A pseudogene of this gene is found on chromosome 4. [provided by RefSeq, Sep 2014] (NCBI Entrez Gene Database, 2919)
Link: https://ncbi.nlm.nih.gov/gene/2919
